# Pyridoxine (hydrochloride)_NCI-H2122

Organism: Homo sapiens
Source: Harmonizome dataset Tahoe Therapeutics Tahoe 100M Perturbation Atlas
Set type: drug perturbation
Association: gene-drug perturbation associations by differential expression of gene following drug perturbation
Measurement: gene expression by RNA-seq

Pyridoxine (hydrochloride) perturbation in NCI-H2122 cell line (Tahoe Therapeutics)

Increased expression (100):
- IFIT2 (interferon induced protein with tetratricopeptide repeats 2)
- RIGI (RNA sensor RIG-I)
- KYNU (kynureninase)
- TXNRD1 (thioredoxin reductase 1)
- LAMA4 (laminin subunit alpha 4)
- ASPH (aspartate beta-hydroxylase)
- ELL2 (elongation factor for RNA polymerase II 2)
- MAP4K4 (mitogen-activated protein kinase kinase kinase kinase 4)
- ZC3HAV1 (zinc finger CCCH-type containing, antiviral 1)
- OASL (2'-5'-oligoadenylate synthetase like)
- NAMPT (nicotinamide phosphoribosyltransferase)
- ERC2 (ELKS/RAB6-interacting/CAST family member 2)
- NR3C1 (nuclear receptor subfamily 3 group C member 1)
- DOCK5 (dedicator of cytokinesis 5)
- EGFR (epidermal growth factor receptor)
- EIF3A (eukaryotic translation initiation factor 3 subunit A)
- MAML3 (mastermind like transcriptional coactivator 3)
- PRKCA (protein kinase C alpha)
- ERRFI1 (ERBB receptor feedback inhibitor 1)
- IFIH1 (interferon induced with helicase C domain 1)
- SAMD12 (sterile alpha motif domain containing 12)
- PITPNC1 (phosphatidylinositol transfer protein cytoplasmic 1)
- SRRM2 (serine/arginine repetitive matrix 2)
- PTPRM (protein tyrosine phosphatase receptor type M)
- PDE4D (phosphodiesterase 4D)
- RERE (arginine-glutamic acid dipeptide repeats)
- THSD4 (thrombospondin type 1 domain containing 4)
- IGF2 (insulin like growth factor 2)
- NCOA3 (nuclear receptor coactivator 3)
- ATP2C2 (ATPase secretory pathway Ca2+ transporting 2)
- ERO1A (endoplasmic reticulum oxidoreductase 1 alpha)
- RAB7A (RAB7A, member RAS oncogene family)
- DDX3X (DEAD-box helicase 3 X-linked)
- MYOF (myoferlin)
- KMT2C (lysine methyltransferase 2C)
- AKAP12 (A-kinase anchoring protein 12)
- ARB2A (ARB2 cotranscriptional regulator A)
- NSUN6 (NOP2/Sun RNA methyltransferase 6)
- NKD1 (NKD inhibitor of Wnt signaling pathway 1)
- RSAD2 (radical S-adenosyl methionine domain containing 2)
- NF1 (neurofibromin 1)
- RALGAPA2 (Ral GTPase activating protein catalytic subunit alpha 2)
- FBXL13 (F-box and leucine rich repeat protein 13)
- PCBP2 (poly(rC) binding protein 2)
- NPM1 (nucleophosmin 1)
- ETS2 (ETS proto-oncogene 2, transcription factor)
- PPP1R15A (protein phosphatase 1 regulatory subunit 15A)
- VPS13B (vacuolar protein sorting 13 homolog B)
- SBF2 (SET binding factor 2)
- UBE3A (ubiquitin protein ligase E3A)
- IFIT3 (interferon induced protein with tetratricopeptide repeats 3)
- SLC12A2 (solute carrier family 12 member 2)
- SLC39A8 (solute carrier family 39 member 8)
- PTK2 (protein tyrosine kinase 2)
- ST3GAL1 (ST3 beta-galactoside alpha-2,3-sialyltransferase 1)
- TRIP12 (thyroid hormone receptor interactor 12)
- SEPTIN9 (septin 9)
- CP (ceruloplasmin)
- PARP14 (poly(ADP-ribose) polymerase family member 14)
- RPS3 (ribosomal protein S3)
- TANC2 (tetratricopeptide repeat, ankyrin repeat and coiled-coil containing 2)
- SMAD3 (SMAD family member 3)
- EIF4G3 (eukaryotic translation initiation factor 4 gamma 3)
- PRRC2C (proline rich coiled-coil 2C)
- PM20D1 (peptidase M20 domain containing 1)
- SERPINE1 (serpin family E member 1)
- ADAM9 (ADAM metallopeptidase domain 9)
- IFIT1 (interferon induced protein with tetratricopeptide repeats 1)
- DSPP (dentin sialophosphoprotein)
- MACF1 (microtubule actin crosslinking factor 1)
- SLC38A2 (solute carrier family 38 member 2)
- ATP13A3 (ATPase 13A3)
- ZNFX1 (zinc finger NFX1-type containing 1)
- CHD7 (chromodomain helicase DNA binding protein 7)
- TRIO (trio Rho guanine nucleotide exchange factor)
- SPTBN1 (spectrin beta, non-erythrocytic 1)
- MBD5 (methyl-CpG binding domain protein 5)
- LPP (LIM domain containing preferred translocation partner in lipoma)
- MGST1 (microsomal glutathione S-transferase 1)
- RAD51B (RAD51 paralog B)
- CHST11 (carbohydrate sulfotransferase 11)
- FRY (FRY microtubule binding protein)
- CDC42BPA (CDC42 binding protein kinase alpha)
- ABHD17C (abhydrolase domain containing 17C, depalmitoylase)
- ESYT2 (extended synaptotagmin 2)
- JUN (Jun proto-oncogene, AP-1 transcription factor subunit)
- PALM2AKAP2 (PALM2 and AKAP2 fusion)
- LRBA (LPS responsive beige-like anchor protein)
- SPRED2 (sprouty related EVH1 domain containing 2)
- RPS12 (ribosomal protein S12)
- PMAIP1 (phorbol-12-myristate-13-acetate-induced protein 1)
- BDP1 (BDP1 general transcription factor IIIB subunit)
- MYH9 (myosin heavy chain 9)
- DCBLD2 (discoidin, CUB and LCCL domain containing 2)
- AFG3L2 (AFG3 like matrix AAA peptidase subunit 2)
- MCL1 (MCL1 apoptosis regulator, BCL2 family member)
- ROCK1 (Rho associated coiled-coil containing protein kinase 1)
- PABPC1 (poly(A) binding protein cytoplasmic 1)
- RBM39 (RNA binding motif protein 39)
- MYO1E (myosin IE)

Decreased expression (100):
- LMO7 (LIM domain 7)
- ITGA2 (integrin subunit alpha 2)
- ATOSA (atos homolog A)
- CEACAM6 (CEA cell adhesion molecule 6)
- RBM47 (RNA binding motif protein 47)
- SVIL (supervillin)
- VCL (vinculin)
- ANTXR2 (ANTXR cell adhesion molecule 2)
- LGALS3 (galectin 3)
- BACE2 (beta-secretase 2)
- RAB11FIP1 (RAB11 family interacting protein 1)
- FOXO3 (forkhead box O3)
- TMCC3 (transmembrane and coiled-coil domain family 3)
- FOXO1 (forkhead box O1)
- INPP4B (inositol polyphosphate-4-phosphatase type II B)
- HNRNPU (heterogeneous nuclear ribonucleoprotein U)
- SAMD4A (sterile alpha motif domain containing 4A)
- KDM4B (lysine demethylase 4B)
- ZNF217 (zinc finger protein 217)
- POTEF (POTE ankyrin domain family member F)
- MMAB (metabolism of cobalamin associated B)
- CEMIP (cell migration inducing hyaluronidase 1)
- KATNBL1 (katanin regulatory subunit B1 like 1)
- GPRC5A (G protein-coupled receptor class C group 5 member A)
- ANXA2 (annexin A2)
- ZFAND6 (zinc finger AN1-type containing 6)
- SLC7A2 (solute carrier family 7 member 2)
- ANXA1 (annexin A1)
- PRELID2 (PRELI domain containing 2)
- WSB1 (WD repeat and SOCS box containing 1)
- AK1 (adenylate kinase 1)
- VCAN (versican)
- OSBPL3 (oxysterol binding protein like 3)
- MYO6 (myosin VI)
- CLDN4 (claudin 4)
- MRPS6 (mitochondrial ribosomal protein S6)
- PNRC1 (proline rich nuclear receptor coactivator 1)
- RICTOR (RPTOR independent companion of MTOR complex 2)
- PTPN12 (protein tyrosine phosphatase non-receptor type 12)
- FNIP1 (folliculin interacting protein 1)
- BASP1 (brain abundant membrane attached signal protein 1)
- MDM2 (MDM2 proto-oncogene)
- PALLD (palladin, cytoskeletal associated protein)
- HSP90AA1 (heat shock protein 90 alpha family class A member 1)
- TMEM165 (transmembrane protein 165)
- USP3 (ubiquitin specific peptidase 3)
- SMOC1 (SPARC related modular calcium binding 1)
- CEACAM5 (CEA cell adhesion molecule 5)
- GLUL (glutamate-ammonia ligase)
- PSEN1 (presenilin 1)
- TJP2 (tight junction protein 2)
- CMIP (c-Maf inducing protein)
- TAX1BP1 (Tax1 binding protein 1)
- AGAP1 (ArfGAP with GTPase domain, ankyrin repeat and PH domain 1)
- FHIP1A (FHF complex subunit HOOK interacting protein 1A)
- CDK13 (cyclin dependent kinase 13)
- AGTPBP1 (ATP/GTP binding carboxypeptidase 1)
- DENND2C (DENN domain containing 2C)
- PRSS23 (serine protease 23)
- TMEM87A (transmembrane protein 87A)
- KCNH8 (potassium voltage-gated channel subfamily H member 8)
- PHLDA1 (pleckstrin homology like domain family A member 1)
- OXR1 (oxidation resistance 1)
- PAG1 (phosphoprotein membrane anchor with glycosphingolipid microdomains 1)
- CDKL5 (cyclin dependent kinase like 5)
- KLF5 (KLF transcription factor 5)
- CPEB3 (cytoplasmic polyadenylation element binding protein 3)
- CPEB4 (cytoplasmic polyadenylation element binding protein 4)
- IER3 (immediate early response 3)
- MED13 (mediator complex subunit 13)
- SEMA3C (semaphorin 3C)
- PRDM1 (PR/SET domain 1)
- YME1L1 (YME1 like 1 ATPase)
- LDHA (lactate dehydrogenase A)
- GLIS3 (GLIS family zinc finger 3)
- HSPA5 (heat shock protein family A (Hsp70) member 5)
- ERBIN (erbb2 interacting protein)
- ZEB1 (zinc finger E-box binding homeobox 1)
- CBFA2T2 (CBFA2/RUNX1 partner transcriptional co-repressor 2)
- THRB (thyroid hormone receptor beta)
- RIOK3 (RIO kinase 3)
- RESF1 (retroelement silencing factor 1)
- ABI1 (abl interactor 1)
- IRF6 (interferon regulatory factor 6)
- SGMS2 (sphingomyelin synthase 2)
- ZCCHC7 (zinc finger CCHC-type containing 7)
- EXT1 (exostosin glycosyltransferase 1)
- ARHGAP5 (Rho GTPase activating protein 5)
- SLC25A36 (solute carrier family 25 member 36)
- S100A11 (S100 calcium binding protein A11)
- AFDN (afadin, adherens junction formation factor)
- DNAJB6 (DnaJ heat shock protein family (Hsp40) member B6)
- F11R (F11 receptor)
- GALNT2 (polypeptide N-acetylgalactosaminyltransferase 2)
- OCLN (occludin)
- NT5C2 (5'-nucleotidase, cytosolic II)
- PCDH7 (protocadherin 7)
- TTC9 (tetratricopeptide repeat domain 9)
- TBC1D8 (TBC1 domain family member 8)
- RPS21 (ribosomal protein S21)
